Organism: Homo sapiens
Source: Harmonizome dataset NIBR DRUG-seq U2OS MoA Box Gene Expression Profiles
Set type: drug perturbation
Association: gene-drug perturbation associations by differential expression of gene following drug perturbation
Measurement: gene expression by RNA-seq

Increased expression (8):
- UBA52 (ubiquitin A-52 residue ribosomal protein fusion product 1)
- CDC20 (cell division cycle 20)
- PPDPF (pancreatic progenitor cell differentiation and proliferation factor)
- TNNT1 (troponin T1, slow skeletal type)
- HSPB1 (heat shock protein family B (small) member 1)
- SLC26A1 (solute carrier family 26 member 1)
- MYL6 (myosin light chain 6)
- CMPK2 (cytidine/uridine monophosphate kinase 2)

Decreased expression (6):
CDIPT ELAVL1 CDK5RAP2 SLC25A22 LPAR4 MARVELD1

Gene list: AA-67-JI21_0.1uM
Dose=0.1uM, Tryptamine (Novartis, 1150)
Link: https://pubchem.ncbi.nlm.nih.gov/compound/1150
